Gene list: GPR111 knockdown 96h HEPG2
Species: Homo sapiens
Database: Enrichr library L1000 Kinase and GPCR Perturbations
Set type: genes differentially expressed after knockdown, knockout, mutation or overexpression of the named gene
Resource: https://clue.io/

Up-regulated or higher (300):
COL4A4, ST8SIA2, NUDT2, FBXO38, CLPX, KLF9, PRDM10, CEP43, CLEC4E, IFNA5, GBP2, TBC1D22B, TSNAXIP1, MAGIX, ZNF197, CASP2, DLX4, ATG14, TEKT2, CRELD1, TCP10L3, WASHC3, NLRP2, RAD54L2, LILRP2,
TECTA, GRM2, GSTA3, CACNA1H, MRAS, CAMSAP1, LRRC3, PTAFR, CCDC57, SIRT6, PPP1R14D, CABP2, CCHCR1, TGS1, NXPH3, MUSK, GNG13, PRMT7, NFKB2, ZNF79, AFF2, CNGA1, DDR1-DT, SEPTIN2, CSPP1,
HERC4, NCAPH2, GPR63, PDE5A, P2RX6, BMP8A, FYN, AOC2, ZNF215, IL12RB1, PLA2G10, LPO, CBX4, IL5RA, ZNF460, ADRB1, PELO, PTGIR, KCNE2, KCNMA1, IMPG2, CNTNAP3B, GCM1, REG1CP, GEMIN8,
SLC25A42, GRIK4, GRIN2D, NEUROD2, DISC1, LOC100287590, DOP1B, FLJ13224, HTR7P1, KCNK15, ADORA1, H2AZ2, HSF2BP, DYNLT1, VNN3P, CCDC25, C11orf71, FN3K, KIZ, ACSM5, DHX58, ZNF518A, AVPR1A, CCT8L2, DOCK5,
ELAC1, FRMD1, KIF25-AS1, DRICH1, LRIT1, ZNF33B, PRDM11, HTR7, GTF2B, MILR1, RXRB, ALPL, LZTFL1, CRELD2, ACOXL, SLC22A13, EMX1, PDCD1LG2, GP5, GP6, OTOF, MAP2K7, KIAA1654, COIL, MRPS15,
GPR173, CASP10, G6PC2, ST8SIA1, SPAM1, ZNF408, AMELX, HCRTR1, BAIAP3, KCTD20, ICOSLG, STXBP1, BFAR, TSSK2, CD1D, GLP1R, OTUD7B, SNRK, SPAG11A, BRD1, KLHDC10, DCAKD, MC2R, PCDHGA3, GRIN2B,
RBMXL2, CAT, RGS20, HS6ST1, FAM224A, HES1, DBH, ARHGAP26, B9D1, CFHR4, PPARA, GJA9, ST7L, CFP, LOC57399, CPSF4, NOSIP, RXRA, MBOAT7, MBD1, KCNJ8, CDC37, POM121L2, NFATC4, F2RL2,
SRR, MAPK4, LCMT2, UBA5, H4C7, TMEM94, TEX12, HRH2, CRHR1, CLOCK, TMED7, CRYBA1, CAPN10, SP2, DNAI4, MICOS10P1, ABHD6, TIAM2, TLX3, CENPI, CNTN5, RFX1, CFLAR, NAB2, RANBP1,
LOC100131510, NCF1C, STXBP5L, TTYH1, TRMT9B, MCM3AP-AS1, CRYBA2, MRTFB, GTPBP10, RNF25, SLC14A2, UBA6, SLC4A5, TRNAU1AP, PTCD2, SLC25A30, ENPP1, LOC100131298, CD1B, RAPSN, IL18R1, KCNE1, SALL1, ASH1L, CD80,
AP3B1, RDH16, STX2, IL23A, PRY, PDC, LIPA, DNMT3L, IFNA16, CTAGE11P, UBXN4, SCN3A, PAX1, CILK1, PAX3, FBXW11, GADD45A, NDOR1, RBBP9, CD226, CCT8, NSA2, USP53, COQ7, SCNM1,
KIR3DX1, CLCA3P, STX16, PCIF1, EHF, KLF13, MTNR1A, CFAP46, SNAPC3, ARHGEF15, TAS2R16, OR1F2P, GJD2, HHLA2, NUP153, TMLHE, RPGRIP1, SRP19, DLGAP1, CCT6B, ARL2BP, TBC1D15, CNGB1, ADAM3A, CBLB,
TOP3B, GARRE1, KERA, TRMO, SIRT5, THRA, MAGEC3, ABCC6, KCNJ5, BCL2, ZNF613, TRADD, EID1, BBS7, ANKRD34C, CDC45, ACVR1B, NCK1, PLEKHF1, ITSN1, ADRB3, RARA, LMBR1L, AGL, TTPAL

Down-regulated or lower (300):
AAGAB, AARS1, ACAD10, ACTB, ADAM20, ADARB1, ALDH3B1, ANGEL1, AP1B1, AP2A2, AP5Z1, ARCN1, AREL1, ARFGAP1, ASF1B, ASIC1, ASIC4, ASMT, ATAD3A, ATAD5, ATMIN, ATP5F1A, ATP5MC3, ATP6AP1, ATP6AP2,
ATP6V0A1, ATP6V0A2, ATXN1, AURKA, B4GALT7, BAZ1B, BID, BMP2K, BRD7, BRF1, C1orf105, C1orf174, CAPZB, CASKIN2, CCDC134, CCDC9, CD47, CDKN3, CEMIP2, CHMP7, CHRD, CHRNG, CIAPIN1, CLCC1, CNIH3,
COLGALT1, CORO7, CPLX2, CYBC1, DDR1, DDX19A, DDX46, DICER1, DMAC2, DOCK6, DPH2, DPY19L1P1, DR1, DYNC1LI1, EDEM2, EEF1A1, EIF4H, ELMO3, ELOA, ENOSF1, ENTPD2, ENTPD6, EPB41L2, ERCC1, ERCC2,
FAAP100, FAM120A, FAM168A, FAM3A, FAM76A, FAT1, FBXW4P1, FER1L4, FKBP6, FLCN, FLJ11710, FOXJ3, FOXO1, GALNT10, GDAP1L1, GDF11, GDF15, GDI2, GLRX2, GPD1L, GPSM3, GRIP2, GRN, GRWD1, GVINP1,
H1-6, H3-4, H4C2, HCK, HIF1AN, HIVEP3, HMX1, HOXA4, HR, HRH3, HS3ST1, HSPA12A, HTR6, HYMAI, ICE2, IL27RA, IMPDH2, IRF8, IST1, ITPKB, KCNK10, KCTD2, KLHDC4, KLHL1, KLHL25,
KLHL3, KRT23, LAMP1, LAT2, LIMK1, LMF1, LOC399491, LOC441601, LPCAT4, LRRC14, LRRC61, LSR, LTBR, MACROH2A1, MAGEA11, MAP4K2, MAP6D1, MATK, MC1R, MED8, MEGF6, MGAT3, MINPP1, MMP8, MPL,
MRPS22, MTMR9, MTNR1B, MYL10, NAA80, NAT9, NCBP1, NCOA4, NCOR2, NECTIN1, NEDD4, NEU1, NEURL1, NHERF4, NOL9, NONO, NPLOC4, NRIP1, NRP1, NTN3, NUP210, OGDH, OGDHL, OPRD1, OSBPL10,
OTUD3, P3H3, P4HB, PAAF1, PAK2, PAK4, PARD3, PAX5, PCSK7, PCYT2, PDPK1, PEX1, PHF7, PIK3R1, PIP4K2A, PIWIL2, PKMYT1, PKP1, PLA2G3, PLCXD1, PLEKHM2, PLXNA2, PMS1, POLA1, POLE,
POLG, POLR2A, POMP, PPIA, PPIP5K1, PRKCA, PRKY, PRORP, PSMD6, PTPRG, PUM3, PYCR3, QPRT, QTRT2, R3HDM4, RAB11A, RAB3A, RAB3B, RBM19, RBM34, RECQL5, REEP2, RHBDF1, RND3, RNF7,
RNH1, RPL18, RPL39, RPL41, RPL6, RPS13, RPS15A, RPS18, RPS23, RPS4X, SAMD14, SCML1, SCNN1A, SDC1, SDHB, SEC61A2, SEL1L3, SENP5, SERPINB6, SF3A3, SLC25A13, SLC35F6, SLC9A5, SMG5, SNU13,
SOCS3, SPART, SPG21, SPHK1, SQSTM1, SRSF2, ST7, STAG2, STEAP1B, SUMO2, SUPT16H, SYMPK, TBL1XR1, TCL6, TFIP11, TFR2, TFRC, THOC2, THUMPD2, TINF2, TLK1, TMEM109, TMEM185B, TRIB1, TRMT1,
TSR2, TUBGCP4, TYRO3, UBR4, UCHL3, UQCC1, USP11, USP32, USP34, VDAC2, VSX1, WDR33, WDR37, XPO4, ZBP1, ZBTB7A, ZDHHC7, ZEB2, ZMYM3, ZMYND11, ZNF358, ZNF629, ZNF696, ZNF771, ZNF783
